Perturbed factor: Smarca4 (DataSet_11_224)
Species: Mus musculus
Database: KnockTF
Method: differential expression after knockdown or knockout of a transcription factor or cofactor; direction is not given

Most changed genes, in the source's order (500):
Clec12a Fam181a Or10d5j Psg26 Or52e5 Or7a40 Mageb18 Or10ab4 Serpina1f Akr1c19 Dapl1 Ndufc2 Trim41 Stc1 Sun3 Zscan4f Adam24 Rps7 Rraga Asphd2 Sh2b1 Zscan4e Bap1 BC029722 5830417I10Rik
Unk Eif4g2 Birc2 Or7g28 Nes Coro2b 1700123O20Rik Zfc3h1 Ldb1 Rgs10 Eif2b1 Sytl5 Ankrd13a 2310057M21Rik Fpr-rs4 Zfp292 Rpl41 Mael Sdhd Necap2 Tubb3 Stxbp6 Stmn4 Gykl1 Adad2
Slc25a37 Slc25a13 Foxb1 Actr10 Golm1 Ripply3 Gba1 Zswim2 Cox6c Tnfaip8l1 Reep1 Ttc36 Tbx19 Gjc3 Alyreffm10 Art5 Bcat2 Fance Gm13043 Pofut4 1110019D14Rik Rhof Slc75a1 Syt10 Sp3
Glce Ms4a2 Rbm15 Or5t15 Tfap2c Bnc1 Ifnar2 Sh3bp4 Reg4 Wipf2 Fh1 AF067061 Cd5l A830052D11Rik Prm1 Lrrc1 Nkx2-9 Zxda Orc2 Akr1b10 Smc3 Atcay Sall3 Noazfp Gkn1
Hexb Cpeb1 Mafb Tagln Rmnd5b Zscan4a Gpr39 Fstl5 Eppk1 Rhoc Msantd5f1 Sohlh2 Rgl3 Kcnk5 Msantd5f7 Zfp664 Gkap1 Fam50a Cldn1 Pard3b Socs7 Vmn1r61 4931402G19Rik Pomc Sod2
Zfr2 Zscan4c BC039771 A630023A22Rik Cdh22 B2m Mat2a Zcchc8 Ntaq1 Acta1 Pdzd4 Gdap1l1 Or2y3 Dux Abcb1b Plekha3 Qtman Wfdc2 Abhd11 Krtap4-1 Tab1 Tdpoz2 Zdhhc3 Gpn1 Grid1
Cd3d Rnf220 Myl3 4930544M13Rik Ss18 Camk1g Gng8 Tmem92 Snhg6 Sel1l2 St3gal5 Ppp1r17 Or6c66b Agmo Pla1a Acta2 Lypd2 Cyb561d2 Arhgef26 2410137M14Rik Rpn1 Foxc2 Als2 Rhox2c Alyreffm9
Lrrc59 Wnt10a Dgat2l6 Glis2 Tmem53 Apobec2 Gsx1 Dhrs9 Pcdhb8 Pknox1 Selenbp1 Zcchc3 Arnt2 Cftr Tbx4 Pmfbp1 Cdhr1 Sp5 Mon1a Tas2r126 Calml4 Slc41a1 Lxn Cpa3 Serbp1
Zfp90 Chst1 Stil Zfp931 Slc39a8 Epor Ankrd37 Dio3 Adam29 Arx Cldn4 Slc17a6 Strada Tcstv5a Defb26 Pcdh12 Usp14 Ccno Atp1b2 Dmgdh Sycp3 Clic5 Vmn1r197 Gtf2b Alyreffm6
Abca1 Ptgir Tfap2a Ltb Or7e175 Aagab Gas6 Snx19 Magea3 Ccdc3 Ccl11 Dsg1c Insc Rgs4 Or5w10 Gm13889 Pou4f2 Or4c11c Naa11 Serpinb11 Srms Mesp1 Defa23 Mocos 0610040F04Rik
Zfp433 Commd10 Smarca4 Aldh1a7 Zfp955a Gm53 Herc6 Or1j4 Kctd13 Des Cdx2 Hoxd13 Chrnd Gm5142 Trmt61a Or3a4 Foxd1 Bcl7b Hnrnph3 Mib1 Wfdc6a Armcx1 Vgll2 Gsc Slc12a5
Zfp781a Smagp Mapk1ip1l Hoxc9 Msantd5f8 Defa3 Camsap3 Ccdc38 Tektip1 Mis12 AI507597 Nr2e1 Wfdc6b Patl2 Catsperg1 4930455C13Rik Gpc6 Ces3a Sox21 Eif4e1b Or2l5 Abtb1 Ecscr Lnx1 Rab7
Gpi1 A330041J22Rik Klk11 Lgals6 Fbxo44 Dkk2 Or4d10 Gbx2 Tmem176a Or4c10 Sycp1 Nherf2 Cysltr2 Got1l1 Atf3 Or1j19 Kcnmb1 Gm6938 Coro1c Tecr Gm4251 4933440J02Rik Rps16 Gm5122 Vmn2r28
Or13c7e Irgm2 Wnt6 Or4a15 Irx3 Clcn7 Nr6a1 Cst9 Il17rc Exd2 Unc13c Fut1 Pdzk1ip1 Dtnb Cyp2b23 Pld4 Slamf8 Serpine1 Bola1 Tspan7 Hexim2 Spata31e2 Cyp51 Ankrd34a H2-M11
Gstm2 Crym Or52s6 Zc3h11d Piwil2 Lgsn Vdac3 Or7a37 Krt19 Thsd7b Ptpn3 Tnnc2 Inpp5j Iqgap2 Or5b112 Slc5a5 Alpk1 Cbln3 Cdk5r2 Zfp462 Snph 1700061I17Rik Foxd2 Chat Ebf1
Tcta Tmem50a Hesx1 Cdca2 Mcoln2 1700017G19Rik Pnoc 4930474G06Rik Usp8 Plac1 Clcn5 Ccdc110 Slc46a3 AI847159 Ticam2 Rusc1 Tcstv1a Or4f14 Grm6 Smtnl1 Slc6a8 Tagln2 Mrgpra9 Tmprss6 Lix1
1700009J07Rik Gtf2a1l Vmn2r46 Or8k53 Id4 Abcb1a Dazl Tmem213 Vmn1r34 Hars1 P2ry4 Ppp1r36 Or10ak13 Or5b109 Bnipl Pitx1 Arrb2 Ano9 Akap1 Frmpd4 Ly6k Zfp219 Sema3a Sez6 Or6c5
Ulbp1 Rhox13 Hoxb7 Celf3 4930583K01Rik Fam171a2 Rab4b Or2h1b Or5p78 Zfp760 Scnn1b Tgfbi Rttn Or8b1 Gm14015 Bcam Slc22a20 Galnt13 Zyx Mmp14 Utp14a Vmn1r104 Zfp711 Hoxa3 Or14c39
Defb19 Krt8 Aldh1a2 Cnksr1 Tchhl1 Sycp1-ps1 Slc35d2 Prss8 Tshz1 Tcf15 Cox8c Nol12 Naif1 Limd1 Lamc2 Rab25 Zfp354b 6330549D23Rik Adam1b Rab3b Ahsg Lims1 Crat Cyp2c65 Enam
Prl7d1 Actc1 Mmp1b Med13l Hoxd11 Nodal Strn Slc13a4 Ap1m2 Clmb Pdzk1 Lrp6 Kcng4 Slc9a2 Pla2g5 Mfap5 Rai1 Ankrd1 Mbnl1 Acacb Zfp180 Atp1a2 Txlnb Pnlip Dnlz
